Set: flucytosine-6690
Species: Homo sapiens
Database: Harmonizome dataset CMAP Signatures of Differentially Expressed Genes for Small Molecules
Set type: small molecule perturbation
Association: gene-small molecule associations by differential expression of gene following small molecule perturbation
Measurement: gene expression by microarray

Increased expression (99):
CYP3A43, MMP3, MICAL2, SSTR4, ESR2, NRP2, CSTF2T, ACVR1B, MDM4, CASR, ZSCAN32, NF2, SMCP, LMOD1, BAGE, SPRR2B, CSF1R, SNTG1, ADGB, SKP2, ROBO4, OAS1, SFRP4, TTC38, PCDHA5,
IL11, MMP14, MBNL2, SCAPER, RPH3AL, TMOD1, KSR1, FOSL2, VHL, CISH, UPK1B, KRT17, PTGIR, OTOF, GRM7, FAM13C, VNN2, KYNU, RNASE1, ARHGEF15, IDS, SLC24A1, LIPG, CPLANE1, SOS2,
RAPGEFL1, NPY, APAF1, DST, PRKCA, LY6G6C, GNRH1, TUBA3C, CDC25C, MAPK8, HIPK3, PDLIM5, GP2, PPP3R1, IZUMO4, TNKS2, SLC7A1, IKZF1, CLCN4, BBC3, RUNX1, ARHGAP35, DNAH3, PDGFRB, PDE11A,
ABCC3, SEZ6L, TRIM3, DAPK3, AIM2, KIR2DL4, CEACAM3, PIP5K1A, NF1, ATXN2L, CD74, CFLAR, IRX4, C5AR1, BCR, CEACAM5, PBOV1, CHRNE, NEUROD1, GABBR2, LDLRAD4, MUC2, CDH4, RPS3A

Decreased expression (97):
TMEM8B, MRPL52, SKI, NAALAD2, ZNF177, KIRREL1, SCG5, ZNF197, PLAG1, RNF125, NRTN, PRR15L, P2RY6, OR7E47P, RPL13P5, HSPA1L, FKBP10, SYNE3, MTHFSD, MGC12488, ADGRG2, KIF13B, SCARA3, KPTN, MYO1F,
E2F6, TAOK1, ZSCAN2, SNX16, SMARCD3, IFT70A, TOM1, FHIP2B, GRAMD1C, ZNF668, PODXL2, IER3IP1, NAA80, GTF3C5, CEL, DDN, CHRDL1, ANP32A-IT1, SECISBP2, PIM1, PRSS53, LRRC61, FKBP1B, HOOK1, ASPSCR1,
OSR2, ZBTB24, POMT2, APOLD1, ZNF37BP, RABL6, MUM1, IL36RN, HOXA1, SGMS1, SLC3A1, WDR19, TAF15, PCDHGB5, SLITRK5, FOXC1, FSTL3, ANKRD2, RUNX1-IT1, RHBDF1, VPS11, PLCD1, CENPO, ZNF205, USP6,
KRT75, MUC3A, PCOTH, METTL1, AGMAT, ST3GAL5, KHDRBS2, OPA3, HIVEP3, FLJ21369, CFAP69, SERINC5, C14orf93, ZNF770, MRPL41, IFT140, PRB3, CD68, FAM50B, ACAD10, FBXL15, TMSB15A
